Organism: Homo sapiens
Source: Enrichr library LINCS L1000 Chem Pert
Set type: genes differentially expressed after treatment with a drug or compound
Resource: https://clue.io/

Up-regulated or higher (31):
FBXO9, CDHR1, ASRGL1, ZNF83, RRP8, CLCN7, ALMS1, RGS5, C2CD5, RFPL2, PLXNA1, NQO2, TGFB3, DHX9, CHIT1, RPL18, CDC45, ZNF821, MNAT1, PGRMC1, ADCY2, PGGHG, RBM15B, RIMS2, SLC3A2,
PLXDC1, ATG5, GNB5, BCR, ERLIN1, CHRDL1

Down-regulated or lower (14):
ADRA1A, APEH, API5, APRT, CCHCR1, CD163, CDC27, COL2A1, EED, HNRNPH2, IL16, MELK, PLEKHH3, ZNF10

Gene set: CPC014 VCAP 6H-l469480-10.0
